Down-regulated Genes In The Heart Of Dox Treated FRDAkd Vs WT Mice At 12 Wk GSE98790
Homo sapiens, Enrichr library HDSigDB Human 2021

Study: GSE98790
Set type: gene signatures collected for Huntington's disease research
Resource: https://www.hdinhd.org/

Genes (418):
ABCB8, ABCC9, ABCF1, ABCF2, ABCF2-H2BK1, ABHD18, ABHD5, ACAA2, ACAD8, ACADM, ACADS, ACSL1, ACSS1, ACSS2, ACTB, ACVR2B, ACY3, ADI1, ADPRHL1, ADSS1, AHRR, AIFM1, AK4, AK4P3, AKAP1,
AKAP7, AKR7A2, AKR7A3, AKR7L, ALDH4A1, ALPK3, ALPL, ANK1, ANO10, APBB1, APIP, AQP1, ART5, AS3MT, ASB10, ASB2, ASPH, ATPAF2, AVEN, BBLN, BCKDHA, BZW2, C1QTNF4, CACNA2D1, CACNB2,
CAMTA2, CAVIN4, CCDC117, CCSER2, CD274, CD300LG, CDC34, CDH13, CEP112, CEP85, CHPT1, CISD1, CKM, CLUH, CMSS1, CMTM8, COA5, COG6, COQ6, COQ7, CORO6, CPEB3, CPT1B, CRYAB, CRYBA4,
CTF1, CTNNAL1, CYCS, CYFIP2, DAG1, DBT, DCAKD, DCT, DCUN1D2, DELE1, DEXI, DGAT2, DGCR6, DGCR6L, DHDH, DHRS4, DHRS4L1, DHRS4L2, DLAT, DLST, DOC2GP, DPY30, DPYSL4, DRC8, DTNA,
E2F6, ECHDC2, EEF1A2, EGLN1, EIF4A2, ENTPD4, ENTPD5, EPHX2, ESRRB, ETFDH, FAHD2A, FAHD2B, FAM131A, FAM234A, FAM76A, FASTK, FASTKD1, FBP2, FBXL22, FGF13, FGFBP3, FKBP4, FLT1, FLVCR2, FMC1,
FMC1-LUC7L2, FNDC5, FOXRED1, FPGT-TNNI3K, FXN, FXYD1, GAB1, GATB, GCDH, GCHFR, GCOM1, GHR, GMPR, GNA12, GNB3, GNPAT, GPR22, GPSM1, GPT, GRB14, GRHPR, GRSF1, GSTK1, GUCD1, GUK1,
GYG1, GZMM, H2BC13, H2BC5, HCN2, HJV, HRC, HSP90AB1, HSP90AB3P, HSPD1, IDH3A, IFNGR2, IFT81, IGSF1, INPP5A, INPP5E, INSR, IPO13, IQCJ-SCHIP1, IRX4, ITGB6, IVD, KANK3, KCNIP2, KCNK3,
KCNV2, KHDRBS3, KLF9, KLHDC1, KLHL24, KLHL31, KLHL38, KMT5A, KY, L2HGDH, LDB3, LDHD, LGALS4, LIMS2, LMAN2L, LMF1, LMTK2, LRRC10, LRRC14B, LRRC20, LRRC39, LRTM1, LSMEM1, LTO1, LYNX1,
LYNX1-SLURP2, LYSMD4, MACROD1, MAGIX, MAP1LC3A, MAVS, MCF2L, MCRIP2, MDH2, MED16, MIF4GD, MKKS, MLXIPL, MMAB, MOV10L1, MPV17, MREG, MRM3, MRPL4, MRPL55, MRPS25, MRPS27, MRRF, MSRB2, MTCH2,
MTFP1, MYBPC2, MYBPC3, MYLK3, MYO18A, MYOM1, MYOT, MYZAP, NAA35, NACC2, NAPRT, NDRG2, NDUFA6, NDUFA8, NDUFAF1, NDUFB6, NDUFB7, NDUFS2, NHLRC1, NIPSNAP2, NQO1, NRAP, NUDT8, NUTF2, OGDH,
OGDHL, OPLAH, OPTN, OXCT1, OXLD1, OXNAD1, P2RY1, PABPC4, PACSIN3, PANK1, PCCA, PCCB, PCYT1A, PDK2, PDP2, PEBP1, PERM1, PEX6, PFKL, PFKM, PGAP2, PGM5, PHTF2, PIK3IP1, PINK1,
PLAAT1, PLEKHF1, PLIN3, PLIN4, PLIN5, PLPBP, POLDIP2, POLR2J, POLR2J2, POLR2J3, POLR2M, PPA2, PPIF, PPM1K, PPP3CC, PRDX5, PRXL2B, PSMA3, PSME1, PTGES3L, PTGR2, PTP4A3, PXMP2, PYGM, RAB11FIP3,
RAB3A, RAB5A, RAN, RAP1GAP2, RAPGEF4, RARB, RASSF3, RBM38, RCAN2, RCSD1, RDH14, RDM1, RETSAT, RHOBTB2, RHOT2, RIC8B, RILP, RMND1, RNF114, RNF5, ROM1, ROMO1, RPL3L, RSL24D1, RSPH3,
RTN2, RXRG, SARAF, SCHIP1, SCN4B, SCUBE2, SETD3, SGCA, SGCG, SH3KBP1, SH3RF2, SIRT2, SLC12A7, SLC22A1, SLC22A5, SLC25A11, SLC25A12, SLC25A20, SLC25A26, SLC25A42, SLC25A47, SLC41A3, SLC47A1, SLC47A2, SLC4A3,
SMTN, SMYD1, SNAI3, SNCG, SNRK, SNX4, SPRYD4, SPRYD7, SPTB, SPTBN1, SRL, SRPK3, SRRM2, STRADB, STRIP2, STX4, SUCLG2, SUPV3L1, SYNGR2, SYNJ2BP, TANGO2, TARS3, TBC1D10C, TCEA3, TCIM,
TECR, TEF, TFPI, TGOLN2, THA1P, TIMM21, TMA16, TMC7, TMED4, TMEM117, TMEM141, TMEM143, TMEM150A, TMEM218, TMEM223, TMEM38A, TMEM50B, TMEM63B, TMEM70, TMEM82, TMOD4, TNNI3K, TNNT1, TRAP1, TRIM54,
TSC22D1, TSNAX, TTC19, TTLL1, TTN, TUBA4A, TUFM, TXLNB, UBAP2L, ULK2, UQCC1, VLDLR, WHRN, WIPI1, WNK2, YIPF7, ZDHHC7, ZNF428
